CPC005 VCAP 24H-lomatin-10.0
Homo sapiens, Enrichr library LINCS L1000 Chem Pert

Set type: genes differentially expressed after treatment with a drug or compound
Resource: https://clue.io/

Up-regulated or higher (5):
- CDKN2D (cyclin dependent kinase inhibitor 2D)
- BGN (biglycan)
- ANGPT2 (angiopoietin 2)
- HAVCR1 (hepatitis A virus cellular receptor 1)
- ATRX (ATRX chromatin remodeler)

Down-regulated or lower (16):
- CYSLTR2 (cysteinyl leukotriene receptor 2)
- GJB3 (gap junction protein beta 3)
- NPR2 (natriuretic peptide receptor 2)
- GGA2 (golgi associated, gamma adaptin ear containing, ARF binding protein 2)
- APMAP (adipocyte plasma membrane associated protein)
- NPAS2 (neuronal PAS domain protein 2)
- CDC14B (cell division cycle 14B)
- HLTF (helicase like transcription factor)
- PTPN21 (protein tyrosine phosphatase non-receptor type 21)
- NR0B1 (nuclear receptor subfamily 0 group B member 1)
- AFF1 (ALF transcription elongation factor 1)
- ADD3 (adducin 3)
- APEH (acylaminoacyl-peptide hydrolase)
- NALF2 (NALCN channel auxiliary factor 2)
- ABR (ABR activator of RhoGEF and GTPase)
- HLF (HLF transcription factor, PAR bZIP family member)
